Organism: Rattus norvegicus
Source: Enrichr library DrugMatrix
Set type: genes differentially expressed in rat or human cells and tissues after a compound
Resource: https://ntp.niehs.nih.gov/drugmatrix/

Up-regulated or higher (325):
Nat8f3, Ntmt1, Gspt1, Auh, Inhbe, Pold4, Ssr2, Rbbp7, Tmem205, Hadh, Ubl3, Rbpms, Gatad2b, Isg20l1, Cxcl10, Btg2, Cryab, Mrps25, Uap1l1, Pcsk7, Chd1l, Bach1, Sat2, Rnf10, Tst,
Tsen34, Sema6d, Atp6v0b, Glul, Mrps5, Cldn3, Pcbp1, Acsm2, Uhrf2, Rarres2, Tpm2, Psat1, Cndp1, Dusp2, Higd2a, Dlc1, Odc1, Ethe1, Polr2i, Crb3, Cpt1a, Mgll, Agxt2, Ugdh, Ppp4r3a,
Fbln5, Igfbp3, Mrpl16, Stmp1, Acat1, Msrb1, Acta2, Tbca, Rab17, Ndufs7, Arhgef7, Tagln, Dnajb9, Degs1, Baat, Ndufb11, Akap6, Sdhb, Rpp14, Hpgd, Glmp, Psph, Cyp2e1, Cmbl, Ndrg1,
Pbld1, Pgap6, Slc38a3, Ywhah, Cxxc5, Pck1, Depp1, Grhpr, Rps17, Mtarc2, Slc7a9, Ddc, Fbxw11, Nptxr, Tubb4b, Sf3b2, Kcna2, Klf9, Lyplal1, Cpeb4, Lamp1, Folr1, Vmp1, Il33, Palm2akap2,
Lypla1, Mpp1, Slc4a4, Abhd17c, Thnsl2, Gamt, Myh9, Nsmaf, Mif, Nit1, Cyb5a, Slc25a25, Snw1, Sap30bp, Ctdsp1, Trappc1, Creg1, Ltbp4, Kti12, Cisd1, Maf, Cth, Rnf5, Prph, Mgp,
Hmga2, Gda, Gstp1, Aadat, Txn1, Thada, Rai14, Lman1, Lrpap1, Tsku, Fhl1, Plat, Slc25a33, Gdi2, Scd2, Vapb, Pxmp4, Tsc22d4, Hspa8, Park7, Gldc, Tns1, Gdf15, Rhoc, Rin2,
Fth1, Ednrb, Rapgef5, Mrpl10, Sert1, Herpud1, Etnk1, Sft2d1, Kiaa0930, Tmt1a, Gstm1, Gsta3, Ppp1ca, Src, Usp8, RT1-Da, Id2, Txnip, Hand1, Marchf6, Gclc, Pah, Emc3, Pdlim5, Myadm, Gnb1,
Epcam, Popdc2, Hao2, Mag, Atp5mc3, Vegfa, Ppfia4, Faap24, S100b, Khk, Cryz, Pmvk, Cnpy3, Tfrc, Gadd45a, Cavin3, Ddx6, Banf1, Sult1c2a, Barhl1, Espn, Hadhb, Hpn, UGT1A6, Csde1,
Ptprj, Rps11, Htra1, Bckdhb, Ipmk, Etfb, Cnot8, Vps51, Tsc22d1, Pef1, Adora3, Maf1, Slc6a18, Serf2, Cipc, Coprs, Plac8, Wfdc2, Ctla2a, Slc66a2, Acox1, H1f0, Atp5f1d, Phb2, Minpp1,
Dpp7, Ppcs, Scn4a, Ldhb, Echdc2, Anxa1, Cnn3, Unc5a, Tnfrsf12a, Cstb, Acadvl, Nlgn2, Cpne3, Crat, Kmo, Emc6, Btbd2, Tmem134, Rab11fip5, Crem, Btf3, Pkd2, Tmem252, Slc17a5, Atrnl1,
Slc25a36, Coa5, Plpp3, Oxa1l, Atp5f1c, Araf, Rpl23, Mgst1, Grn, Wbp2, Bdh2, Abhd14b, Brd2, Snx3, Tpm4, Ccdc47, Fads1, Per1, Acsl3, D2hgdh, Tnc, Ehhadh, Smagp, Adprs, Mrps12,
Ctsl, Taldo1, Atp6v1c1, Slc25a45, Psmd13, Eif5, Wdr83os, Tpcn1, Fkbp5, Bsg, Mrpl52, Usp2, Acy1, Eci3, Zfp354a, Hmgn1, Snx5, Epb41l5, Glod5, Adh1c, Tacr1, Adipor2, Gstt3, Cotl1, Hopx,
Gpx3, Chd4, Stat3, Anpep, Col6a3, Cul3, Dus1l, Abtb2, Iah1, Mmp2, Clcn1, Klf7, Hrg, Ptgds, Eps8, Hspbap1, Tgoln2, Srsf5, Oplah, Med1, Lhpp, Sptbn1, Ndufa3, Eef1b2

Down-regulated or lower (275):
Ninj1, Ankrd13c, Spp2, Polr2f, Vdac2, C1qbp, Selenof, Osbpl9, Rps15, Slc7a12, Psmg1, Pcolce, Gyg1, Ankrd10, Ran, Nr0b2, Rheb, Mrpl17, Msl3, Mapk8ip1, Efr3a, Rps6, Rpl12, Kctd6, Irf7,
Slc22a1, Tmed9, Rps19, Fahd2a, Jade1, Ppfibp1, Prdx1, Ces1c, Cx3cl1, LOC690109, Churc1, Nek7, Slc25a3, Nit2, Slc22a18, C13h1orf116, Wsb2, Nnt, Rnf7, Fbp1, Pdia3, Rpl10, Tceal9, Prdx2, Snn,
Acads, Dynll1, Tmem50a, Stmn1, Dcn, Ranbp1, Ctnnal1, Rbm10, Arpin, Crtap, Fst, Lrp2, Hspa5, Cisd3, Urod, Mdh2, Osgin1, Cs, Rack1, Rbis, Psma6, Pabir1, Egf, Kdelr1, Macroh2a1,
Sdcbp, Mrps30, Clcnka, Ggh, Rpl32, Hmgn3, Sostdc1, Klc1, Cd63, Ap2m1, Xpo7, Afg1l, Rpl10a, Coq3, Nudt7, S100a4, Retsat, Alad, Stx7, Swi5, LOC100125365, Slc37a4, RGD1561181, Samm50, LOC103690178,
Zfp36l1, Hnmt, Vps29, Tcp1, Ugp2, Vdac3, Lgals3bp, Gpm6a, Lmbrd1, Sumo3, Aldh6a1, Miga2, Akr7a3, Nedd8, Uck1, Fbxo9, Pyroxd2, Upb1, Timm10, Tmed7, Clns1a, Tff3, Nap1l4, Cltrn, Slco1a1,
Snrnp27, Nherf1, Ucp1, Rps10, Atp6ap2, Klk1b3, Ephx2, Arhgef18, Rhcg, Sdhd, Igfbp5, Ibsp, Dpp4, Fh, Gucy1b2, Selenop, Apcs, Gclm, Ip6k1, Nomo1, Psme1, Rufy1, Pafah1b1, Gc, Sult1a1,
Msl2, Mpc1, Slc3a1, Spp1, Rap1gap, Kdelr2, Akt1, Ndufa5, Rhoa, Dio1, Dusp3, Slc22a2, Ndufb7, Glyr1, Psmd2, Gbe1, Defb1, Kmt2b, G0s2, Nfe2l2, Slc25a10, Comt, Atp5mc2, Atp6v1f, Rpl6,
Vim, Atp5mf, Cggbp1, Anp32a, Trappc6a, Armc10, Galnt11, Canx, Pfdn5, Stt3b, Cycs, Ldhal1, Sephs2, Hsbp1, Acp5, Ndufb10, Mpst, Slc25a30, Pccb, Tspan3, Akr1b1, Ndufb8, Cox5a, Pgk1, Rps8,
Enpep, Xylb, Atp5po, Rpsa, Mgat3, Srrm2, Nme2, Cbs, Cdipt, Mmp14, Ppp1cc, Clta, Hspe1, Mdh1, Snrpel1, Cops2, Psmc1, Akr1a1, Camk2n1, Uqcrh, LOC100910973, Rpl29, Rab11a, Dstn, Arl2bp,
Eif4g2, Pttg1ip, Pgrmc1, Acadm, Itpa, C13h1orf115, Map4k3, Slc31a2, Tpt1, Rps20, Lrpprc, Calb1, Dcxr, Exosc4, Mfn2, Ezr, Fzd5, Thap4, Sod1, Fmo3, Smad5, Eif2s1, Calm2, Ptpa, RGD1564906,
Pitpnb, Atp5pb, Cox7b, Atp1b1, Hsd11b2, Rbp1, Pklr, Smpd1, Psma5, Ndufv2, Hspa4, Pgam1, Ldha, Ctsh, Ak3, Ccdc126, Cidea, Gatm, Nudt4, Sub1, Rpl21, Mrpl27, Son, Idh3g, Txndc15

Gene list: Lamotrigine-26 mg/kg in CMC-Rat-Kidney-5d
